GSE160373_8_v_7_pparg_mouse
Mus musculus (genes given as human orthologs), Harmonizome dataset RummaGEO Gene Perturbation Signatures

gavaged 0.5% cmc 90 days [wt strain c57bl/6 liver sex male wild type agent 0.5percent vs gavaged dehpï¼x88625 mg/kg bwï¼x89 28 days [ko strain c57bl/6 liver sex male macrophage specific pparg knockout agent bw) (RummaGEO, )

Study: GSE160373
Link: https://rummageo.com/term-search?q=GSE160373
Set type: gene perturbation
Association: gene-gene perturbation associations by differential expression of genes across RNA-seq samples from NCBI GEO
Measurement: gene expression by RNA-seq

Increased expression (1348):
HJURP, SCN4A, BKGD, PSD4, MSH5, ANP32A, PATJ, AIG1, HAUS6, AFP, PDCD5, TMEM8B, CHEK1, TTC8, MTOR, VCF2, NAA20, PLBD1, DPP4, VPS41, SLC16A13, ABCG5, PACSIN2, RMI2, BANF1,
TMPRSS7, DEF8, MLLT11, NDUFA11, EAF1, TXN, UQCRC1, DLD, GNGT1, PLA2G4D, MRPS5, CAND2, TMEM135, CDKL2, ALK, CAMK1D, UCP3, PEBP1, PLPP2, CC2D2A, DHX32, CBR1, VWA8, KCTD2, MS4A5,
PNKD, CTSE, PLEKHN1, ENTPD5, DGAT1, ATP5F1A, GYG1, ALAD, RIMS2, EMP2, SLC27A4, CEND1, RMND5A, FADS2, MPP7, DNAJC15, UQCR10, POU1F1, EBP, PPP2R5A, ACSL1, LRATD2, SIRAL2, POLDIP2, DGKZ,
NPEPL1, COPS6, SMC4, FLVCR2, FDPS, DGLUCY, GSDME, MARCHF8, APMAP, DPYS, SCPEP1, CDK5RAP1, MRPL16, CERKL, CLEC14A, ECI1, SWI5, ADTRP, NXNL1, TMBIM6, CLYBL, GPATCH2L, GNAS, HHIPL2, EIF4B,
RPS6KA3, ANXA2, PGRMC1, TMEM242, NDUFV1, ZFYVE21, ABCC4, PSMC4, DUS2, NENF, PDCD4, SLC25A5, MRPL50, SETBP1, NFE2, DECR1, SUPT3H, ABCB6, PPP1CA, RHBDF1, SH2D4A, ATP5MG, LRRC8E, GPRC5B, SEMA3B,
NSMCE1, SLC25A10, DCTN4, CHD3, BICDL1, COQ5, NDUFA7, EML2, FCF1, ABHD2, RAB1B, RNMT, TARS2, NBDY, FABP1, P2RY14, PSMD7, GPX4, ABCC3, DECR2, MICU1, MPP1, FBXW5, AS3MT, TSR2,
CHRNE, HTATIP2, TTC39A, RBBP7, RHBDD3, MIF, OTOP1, RNF103, DUSP13A, NSFL1C, ISCA2, TMEM53, PGS1, MAP1LC3A, GNA11, SLC2A9, TOMM6, PIGK, ASB10, SPIRE2, CTDSPL, TMEM170B, KIF16B, EPHX2, NDUFS1,
EIF5A, KEAP1, MGMT, TMEM131L, NDUFB4, TCF24, PNLDC1, CSE1L, MTM1, UBE2H, GAL3ST1, KLHDC2, ACAD11, ZNF532, PSMA5, PSMG4, CHCHD3, HACD1, CHCHD10, TLN2, PHB2, GPAM, MTFMT, CCND3, EARS2,
GHITM, C10orf143, NDUFA6, MAPK9, FAM162A, CPT2, RPS26, COQ7, SAMM50, GPX7, FABP4, AZIN2, TRMT9B, GNPAT, CHMP2B, PMVK, RETSAT, STK16, COQ4, MCU, BTBD1, CRB3, SCN8A, KDSR, HNRNPH3,
ACO1, ZMYND10, TKT, PSMD4, ANXA7, PWWP3A, B3GNT7, CD1D, MPC2, RAB11FIP5, TMEM184B, STK38L, SLC16A5, CD226, MRPS28, IDH1, HNF4G, CC2D1B, SERINC2, DUT, TYMS, LETMD1, HACD3, NRP2, COX20,
FAM178B, CEP192, UFD1, PDK4, PSMB4, UBQLN2, PRXL2A, AGPAT3, REXO2, KIRREL1, SLC27A1, THAP12, MORC4, STX17, DET1, ACADL, NDUFC1, RPTOR, TIMM44, MOCOS, IGSF11, LRBA, CLTC, LLGL2, PPCS,
SLC22A5, ST7, LRRC8B, FAM110C, MRO, ADCY6, EMC1, KIAA1549, ACOT6, ATP5PO, PNPLA2, PTP4A3, KDM6A, CTSO, LSS, SMIM8, PSMA7, MOGAT2, ACAA1, COX5B, TLR5, ATP5IF1, C2CD2, MTMR11, AIFM1,
PEX3, PTGFRN, DTNB, NDUFS3, HAUS2, HMGB2, HACL1, SGTB, LNPK, GRINA, SULF2, FGD1, UQCR11, TATDN1, COX4I1, VLDLR, DHRS13, NLN, RMND1, BTF3, PSEN2, PMPCB, TDP2, CHI3L1, MIGA2,
TSPO, ZNF691, C20orf173, ACADVL, GSTT1, POMT1, CHEK2, SMOX, TRIM2, PSMD2, MSRB2, PLIN2, LGALS1, ASAP1, IDH3B, CRYZ, EIF2AK4, BAIAP2L1, PCYT2, ACOT7, PLA2G6, UAP1L1, MRPS15, CEP70, FAM185A,
TUSC3, FXN, GTF2H5, PSMD8, L3HYPDH, GPN3, LSM7, ECHDC3, MAP4K4, ABCD1, BMPER, GPAT3, ATP5F1D, PEF1, SLC18A1, MLYCD, LIPG, OR11A1, POSTN, SLC19A2, CISD1, LAMTOR1, EHHADH, SPG7, DLST,
MCCC2, RNF11, BTBD2, UCP2, CYP19A1, TRIOBP, BRI3BP, POU2AF2, ACSL4, PIGQ, SNX9, PSMB3, EVI5L, NAGK, RBFOX2, EIF2S3, UBXN8, CCNG1, TRMT2B, RASA2, PISD, TIMCC, ATP5PD, PSMD6, SUMF2,
ANKRD27, COX7A2, EEIG1, MSRA, SLC25A11, TXN2, PANK1, TDRP, SUCLG1, ACAD10, TRAK1, MPC1, NDUFB8, ACAT1, TRAPPC1, GUCY2C, SUOX, PPP2R5C, CABLES1, ACSF3, THNSL2, NOL3, SLC39A5, MFN2, PSMC3,
DOCK8, HADHB, TXNRD2, PSAP, RPLP2, IDH2, CSF2RB, PSME4, SLC44A3, BLVRB, GALT, INMT, PLAA, PTGR2, POMP, QPCT, MPPED1, ME1, PEX19, SLC25A20, AQP7, NDUFA10, ARMCX5, THRAP3, CRYZL1,
TMTC2, PRELID2, SLC6A19, ARHGAP27, KIAA0930, PDHA1, DCAF4, SKP1, ATP5F1C, INSYN1, MCRIP2, EHD4, ELOVL5, COX17, MRPL32, NFE2L2, BCLAF1, NADK, MAPK8, ETHE1, MMD, PEX11A, RDH10, ETFRF1, PTPRA,
ADPRS, SUCLA2, ACSF2, ETFDH, ACOT12, KIAA0319, NDUFA5, LHX4, HYCC1, TCF3, PSMD12, NQO1, TGFBRAP1, RFK, TMEM97, EBPL, C19orf53, SIAE, PCNX1, RBIS, GPRASP3, ACSS3, NDRG1, SUGCT, COX7B,
GFM1, MICU2, HSD17B10, MYH7B, NPAS3, SEMA5B, COL22A1, ARSK, GLRX, S100A10, HSD17B12, RAD23A, UBE2V1, BSG, DDAH1, TBC1D19, ROGDI, LYPLAL1, METTL27, SLC4A10, COX7C, AGO4, CLTB, UPB1, JAZF1,
CHCHD2, KDM2B, PSMA3, IDI1, HMGB3, TMX2, PERP, SPON2, PSMD11, HMGCL, APTX, CLPP, CYP51A1, KATNAL1, ATG12, THYN1, CYCS, PCYT1A, FEV, HPGD, LRRC39, PMF1, HSPE1, ARAP2, MGST3,
HPRT1, USH2A, TBCE, APRT, NCKAP1, KBTBD11, SRXN1, ECHDC1, GOLM2, NAP1L1, UQCRB, MRPS18C, PALM, SIVA1, MSH2, ZNF706, FTL, FMO4, ALDH4A1, DCBLD1, MTAP, FMO1, KRT23, COQ8A, ARHGEF10,
ABHD3, AMN, MRPL45, NDUFS5, SVIP, UQCRFS1, ATP5MJ, NDUFA12, FADS1, PSMA2, TINAG, PNLIPRP1, ROPN1L, TOMM5, COASY, TCP11L1, DCTN2, ACYP2, MRPL11, COX5A, TIMM17A, REEP6, CEP83, PANK3, SDHC,
S100G, HEXA, SNAP29, ZEB2, NFE2L1, FITM2, NT5C3A, CPT1B, CDC34, PPM1H, C6orf89, PLAAT3, DBI, BTBD3, TBC1D22A, COMTD1, ASRGL1, CLUH, DCAKD, OPLAH, PRSS8, MECOM, PACS2, BANP, NPNT,
PDE4D, PIGP, CELF2, COX6B2, EGLN3, IPO11, UQCRH, MED12L, FTO, PFKM, DGKH, HMGCR, RPA3, CCDC69, NDFIP2, SLC35F2, TFPI2, IL17RB, GPR183, MINPP1, CSRP3, EXOSC7, MAOA, ADD3, TST,
BCL2L11, RAB3D, SGCB, BPHL, COX19, TENM3, ACOT8, CMBL, DRAM2, ETFA, PPP1R42, NONO, REEP4, SLC6A4, PNPLA8, XRCC3, SYT14, RPS17, ASAP2, FKBP1A, RNPEPL1, PGM1, INSL6, PLA2G4F, NNT,
LPCAT3, MREG, SPG21, IFT52, RELL1, TEN1, NSDHL, VNN1, SEC14L2, MRPS34, TNFRSF10B, PTDSS2, GRHPR, VPS26C, ABHD4, SUCLG2, ACAA2, DLAT, CHKB, MTCH2, KMT5A, SCCPDH, COQ9, TMPRSS4, AKR1D1,
PSMB6, TRNAU1AP, HADH, FABP2, CCT5, ACOX1, ADH1C, C7orf57, HAO2, MRPS35, NQO2, ABHD16A, PSMB7, GSTO1, NDUFAB1, ABCD3, GLRX3, NCKAP5, CASP6, BDH1, DNM1L, GAPDH, GALE, INCA1, PCBD1,
DMPK, ANXA5, MMADHC, ZNF7, PRUNE1, PDHX, VDR, HSPB6, PPIF, MID2, TAPBP, KBTBD13, RAB9A, COQ6, STXBP2, MRPL54, CRAT, HROB, OXNAD1, BTG1, CKS2, TM7SF2, SLC67A1, ATP6V1C1, SP4,
SYTL5, SHCBP1, FBXO48, MIPEP, HFE, RTCA, DUSP22, DFFA, COX6A1, NT5DC2, ITGAD, WASHC2C, EEPD1, SLC25A39, COG4, ATL3, EMC2, EGLN2, C1QBP, HADHA, TYRO3, CYB5B, CAPN10, PSMB2, SESTD1,
SMARCB1, ATP5MK, HYAL2, KBTBD12, NFU1, MTX2, PSME2, GSR, LY6D, BBOX1, MTERF2, FARS2, PEX5, POLR3GL, CD276, APBA3, COPS5, PLA2G4C, STT3B, FUT8, TMEM134, HSD17B11, TMEM181, SLC44A1, ESRRG,
GOT2, UBE2V2, SEPTIN9, PGAM1, FERMT1, ADSL, SLC22A15, CDC45, IMPG2, MAB21L3, TMEM139, SMAD2, RNF145, RALGPS2, ZSCAN18, ESYT2, LIMK1, SLC25A22, MCM4, PGRMC2, PSMD1, ECHS1, ALG9, MGLL, DNAAF9,
EIF1AX, VCP, PTCD3, TBC1D31, HAUS7, RMDN1, SRD5A3, GGCT, TRAPPC4, ACSL3, MFSD12, FABP3, ARHGEF9, HAT1, CCT3, CTPS2, MYADM, EPHX1, SPATA17, EFNA2, WDR73, RASSF6, TPM1, ADIPOR2, ATP5MC1,
STX2, SECISBP2L, TPI1, CHPT1, UBE2M, ZFP90, NT5C3B, MRPL33, C11orf86, IGFBP1, CD36, DHRS7B, CDC14B, STOML2, PDE4C, ATPSCKMT, NOP10, AQP3, PYROXD2, ANKS6, COX8A, TMEM98, UNKL, PLGRKT, MRPL12,
PAX5, SOD1, NFYB, PCTP, TMEM120A, CCDC28A, TMEM70, TMEM245, CDT1, PHF19, CAPRIN1, DMBX1, CSAD, CHP2, CCDC14, CA2, ZFP28, TRAPPC6A, MRPL42, CCDC68, TBCEL, ANO6, GJA10, CENPM, SAMD9L,
SLC22A14, MRPL18, SLC35F5, KGD4, MICOS10, APOO, ALDH9A1, LCLAT1, MTTP, PLCL2, PTPN6, MELTF, APOOL, LPL, SEMA4G, TMEM64, RDH11, UBQLN1, PHOSPHO1, PPA2, RALGPS1, ACSL5, ATP9B, TALDO1, FCGRT,
FTH1, MIX23, VDAC2, COX6C, ECI2, MDH1, SRGAP2, TRPM4, MEST, BOLA3, UNC119, SHMT2, AGL, UGDH, KRT20, PGK1, HDAC3, PSMD3, BCHE, DSPP, LAMB3, IARS2, ITGA3, CREG1, ATP9A,
TRIM6, HMGCS2, PEX14, IMPACT, HSPA9, ABHD6, TP53BP1, MGRN1, CDKN1C, RUNDC3B, SLC9A6, KNOP1, WWTR1, FAM241B, ODC1, ZNF704, LGALSL, MBOAT7, TMPO, SPC25, ZFAND5, ABCG8, CSTB, KHDRBS3, TUBA8,
RFC4, NKX1-2, PSME1, ST3GAL6, HIBCH, GPD2, CAPN2, CTSD, ATP5F1B, ACO2, RDH16, PRDX1, TTC21B, TIMM50, ABCG2, IDUA, CYC1, MTA3, RER1, MPDU1, UCK1, ASB13, NCK2, KCNH7, NAA35,
OPA3, SCAP, NT5DC1, ACACB, HSD17B4, CHCHD6, RTN4IP1, COMMD10, VDAC3, NDUFA3, USP5, SMPDL3A, BEX4, SPRYD7, PCSK5, PDZRN3, COX6B1, SNX12, H6PD, ZWINT, SLC45A4, CHKA, LONP2, TEAD2, COQ3,
NDUFB9, SLC4A2, PPCDC, CERS2, OGFOD3, PLLP, ANAPC5, DOCK7, SLC28A1, PPP2R1B, CRLS1, LACTB2, SEL1L3, RUFY4, VPS35, TJP2, MRPL15, PBX1, TOPBP1, ADAMTS16, AMIGO2, MKRN1, TIMM8A, SH3BP5L, SCAMP5,
COPZ2, ATP5PB, GLRX5, MKNK2, IQCK, MED21, SDHD, RTN4, ACYP1, ATP5ME, AP3S1, ASAH1, TLCD5, ADCK1, HNRNPA1, SIGMAR1, UQCRC2, LYSMD2, ACADS, RAE1, CISD3, SORT1, RAB5IF, TTLL9, METTL15,
CEP78, NCAPG2, IGFBP2, PLA2G7, PEX16, RPA1, PMM1, MRPL37, ARHGEF5, TOR1A, MRPL46, SLC3A2, PSMA6, TTC3, STARD7, RCAN2, ID1, MAP4, CPN1, SLC22A3, ZNF202, TIMM13, MCM2, HCFC1R1, ADRM1,
PAPSS2, ZMYND12, CD99L2, TUBGCP2, DENND3, ACAD9, GRAMD4, PEX7, GPX2, SUCNR1, CCDC107, OLA1, CD164L2, RNF14, UBE2E2, CLSTN3, CCDC120, RPA2, PKP2, BMP2K, RHOU, MAOB, HORMAD2, GRPEL2, PSMC1,
NUP93, MRPL13, SC5D, ATXN10, PARP11, AOX1, UBE2L6, PSMC6, CDKN2C, MAPKAPK5, SMYD2, TEAD1, ZBED3, AKAP1, COMMD4, PAQR7, ABAT, CEP19, NDUFB3, SGCZ, DDT, IMMT, MARK4, CHRNA2, ANKRD40CL,
TFAM, NDUFS2, INTS10, SYAP1, HP1BP3, MALT1, NT5E, IQCB1, DERA, SNX5, UBE3B, RBM17, PTPA, TFCP2, RBPMS2, REXO4, TMEM184A, PSMB5, EMC9, ZNF660, TTLL2, TPM2, DAPK2, NDUFV2, FAM13A,
IPO9, PSMD5, COQ2, PHB1, LYRM7, SMCP, CBR4, TFCP2L1, FBXO25, USP14, DENND6B, ESD, PRDX3, DYNLRB1, DCTN5, ECH1, MOGAT1, CBR3, AFG3L2, SLC16A11, LRRC19, ADD1, UCHL3, RTF2, DCAF15,
PHKB, TMEM171, SIRT5, SH3BGRL2, MKLN1, AKR1A1, D2HGDH, FUT1, MRAP, COA5, SPTLC1, HSPD1, PPP2R2D, GALK1, SRC, ALS2CL, NIPA1, ACP1, MRPL51, TSGA10IP, SCN4B, PDSS1, YEATS2, FSAF1, AKAP7,
SLC16A7, ALDOA, LPAR3, NIT1, VDAC1, ATP5MC3, ACADM, FAM117A, SMIM26, IMPA2, TBCA, REEP3, MEX3B, ABCD2, TECR, DHCR24, NDUFB10, PRKCA, FBXO3, SEC24B, BLOC1S5, ADGRL1, CARS2, TIPE3, KHSRP,
USP20, CCDC90B, COX18, ZMYM4, VAC14, HMGN2, CMTR1, WDR18, GATD1, NDUFS7, NUBPL, RPUSD4, SAP130, BSCL2, TRPV2, GAA, ZSWIM7, ACKR2, KCNMB3, KMT5C, TMT1B, QTMAN, FITM1, ACCS, CAPNS1,
CS, SLC25A3, HSD3B7, SAR1B, NKIRAS2, SEC14L5, DNAH11, TMEM147, PSMC2, ALDH5A1, MYO5B, PTK2, TCTN1, PLTP, PLB1, CCND1, HJV, PAFAH2, NUDT1, XPO6, AGGF1, TCEAL8, PSMB1, HACL2, TXNL1,
RSPH4A, FBXL5, SLC16A1, LAS1L, CPOX, HMGCS1, HMBS, TOMM70, HEXD, OSBPL7, SNX6, TAFA2, GRK3, HMGN1, PSMD14, NIBAN2, GRPEL1, SCAND1, ARPP19, DNAJC8, BAG2, SLC48A1, SUN3, RNF149, PSMD13,
SYTL4, M6PR, CHDH, ACSS2, DPF3, HSDL2, LRRC14B, MDH2, NDUFA8, MGAM, ACOT13, PIR, PGD, SMS, TUFM, FDFT1, NCLN, AGMO, RAD51B, LIPA, ETFB, ASIC5, TTLL12

Decreased expression (935):
A3GALT2, AARS1, ABCA2, ABCB1, ABCC9, ABCF2, ABHD17C, ABLIM2, ACADSB, ACE2, ACMSD, ACP5, ADAM9, ADAMTS2, ADAMTSL2, ADCYAP1, ADGRF1, ADH7, ADNP2, AFF1, AFF4, AGAP2, AGFG1, AHCYL2, AHSG,
AKIRIN1, ALAS2, ALCAM, ALDH16A1, ALKBH5, ALPK1, AMBP, AMOTL2, ANG, AP1AR, APC, APCS, APEH, APOA1, APOA4, APOA5, APOC3, APOF, APOH, AQR, ARHGAP26, ARHGAP42, ARHGAP5, ARHGEF26, ARL1,
ARL13B, ARL15, ARMCX3, ARMH4, ASL, ASPDH, ATAD2B, ATF6, ATN1, ATP11A, ATP11C, ATP1A1, ATP2A2, ATP6AP1, ATP6V0B, ATRNL1, ATXN7L3, ATXN7L3B, B3GALT1, B4GALNT1, BAAT, BARX2, BDH2, BECN1, BHLHE40,
BNIP2, BPTF, BRCC3, BTAF1, C19orf33, C1orf122, C2CD2L, C2orf68, C5, C5orf24, C6, C8A, C8B, C8G, C9orf72, CAB39, CADM4, CADPS2, CAMK2N1, CAMSAP2, CAND1, CAPN8, CARMIL1, CBFB, CCBE1,
CCDC150, CCDC167, CCDC22, CCDC25, CCNT1, CCPG1, CD302, CDC37L1, CDC42EP1, CDC73, CEBPA, CEBPB, CELA1, CELSR2, CEP104, CEP350, CES3, CES4A, CFB, CFH, CFI, CFLAR, CGNL1, CHD7, CHD9,
CHFR, CHRD, CHRM3, CHTF8, CIC, CLIC5, CLU, CMC4, CNP, COBL, COL25A1, COL27A1, COL6A2, COQ10A, COX6A2, CP, CPB2, CPN2, CPNE8, CPS1, CPXM2, CRACR2B, CREBBP, CREBL2, CREM,
CRIM1, CRIP2, CRYGN, CSRNP1, CTCF, CTDP1, CTNNB1, CTNS, CTSA, CTSF, CTSH, CTSZ, CUL2, CXCL12, CXXC1, CYB561, CYGB, CYP21A2, CYP27A1, CYP2U1, CYP7B1, DACT1, DCLRE1B, DCT, DDI2,
DDX17, DDX19B, DDX23, DDX42, DDX50, DENND5A, DEPTOR, DESI1, DEXI, DHX8, DHX9, DIAPH1, DIO1, DKK4, DNAI1, DNAJA4, DNAJB11, DNAJB5, DNAJC12, DNAJC21, DNAJC22, DNAJC3, DNAJC5, DNASE2B, DOCK4,
DPY19L1, DPY19L3, DPYD, DST, DUSP1, DXO, DYNC2H1, EDEM2, EDEM3, EDNRA, EFCAB14, EFNA3, EGFR, EIF4EBP3, EIF5B, ELAVL1, ELL, ELL2, EMSY, ENHO, ENPP3, ENY2, EPHB4, ERC1, ERGIC1,
ERN1, ERO1B, ERP29, ERP44, ERRFI1, EXOC5, EXT1, EXTL3, F10, F12, F7, F9, FAABTP, FAM107A, FAM168A, FAM25A, FAM47E, FAM53C, FAM81A, FBP1, FBXL16, FBXO15, FBXO9, FERMT2, FETUB,
FFAR2, FGA, FGB, FGFR1, FGG, FGL1, FH, FHAD1, FHOD3, FKBP11, FKBP2, FN1, FN3K, FNDC3B, FNDC4, FOXL3, FOXO1, FOXO3, FOXO4, FRAS1, FREM1, FRMD5, FTCD, FTSJ3, FUZ,
GABARAP, GABRB3, GAK, GALNT4, GAREM1, GAS2L1, GASK1A, GC, GCNT4, GDF10, GDF2, GFRA1, GHRL, GID4, GLS2, GLTPD2, GNAI1, GNE, GNMT, GOLGA1, GOLGA3, GOLGA4, GOLGA5, GOLPH3, GPC1,
GPC4, GPLD1, GPR108, GPR155, GPR180, GPR31, GRIA4, GRID1, GRIPAP1, GRK6, GRM8, GSDMD, GTF2A2, GUCA1A, GULP1, H1-0, H2AC25, HAO1, HAPLN4, HAPSTR1, HCFC2, HDIP1, HEATR1, HERPUD1, HGFAC,
HGSNAT, HHIPL1, HIPK3, HLF, HM13, HMGN5, HNF4A, HNMT, HNRNPC, HNRNPH2, HOOK1, HOPX, HP, HPCAL4, HPX, HRG, HSD11B1, HSPB7, HSPB8, HTRA1, IAH1, IFI27L2, IFI35, IFT20, IGF1,
IGFALS, IGFBP4, IL12RB1, IL13RA1, IL1R1, IL1RAP, IL6R, IL6ST, INHBC, INPP4A, INTS13, IP6K1, IQGAP2, IRAK4, IRF2, IRF2BPL, IRF5, IRF9, IRX1, ISLR, ISYNA1, ITCH, ITIH1, ITIH3, ITIH4,
ITPR1, IVNS1ABP, IYD, JAK1, JCHAIN, JTB, KALRN, KAT6A, KCNAB2, KCNC3, KCNE4, KCP, KDM3B, KHK, KIAA0513, KIAA2013, KIF5B, KLF10, KLF13, KLF15, KLHL2, KMO, KMT2B, KNG1, KPNA1,
LAG3, LAMA3, LAMP1, LANCL3, LAPTM4A, LARP4B, LATS1, LATS2, LBHD1, LBP, LCN2, LCORL, LCP1, LDAH, LDHD, LGR4, LIFR, LIG3, LIG4, LIN7A, LOXL1, LPGAT1, LPIN1, LRG1, LRIG1,
LRIT2, LRRC18, LRRC3, LRRC45, LRTM1, LSM6, LTB4R2, LTC4S, LTK, LURAP1L, LY6E, MAD1L1, MAFA, MAFB, MALL, MAML1, MAML2, MAML3, MAN1A1, MAN2A1, MAP3K10, MAP3K11, MAP4K5, MAPK1IP1L, MASP1,
MAST3, MBD1, MBD2, MBL2, MBNL2, MBTD1, MCF2L, MCM10, MCTP2, MEGF10, MEGF8, MEGF9, MEMO1, MEP1B, MEPCE, METRN, MFHAS1, MFN1, MGA, MIER1, MIIP, MINDY3, MKNK1, MMRN1, MON1B,
MPND, MRTFA, MSL2, MSRB3, MTMR10, MTNR1B, MTSS1, MXI1, MYEF2, MYH10, MYH9, MYO18A, MYO1B, MYO6, MYRF, NARS1, NCAM2, NCBP1, NCDN, NDFIP1, NDRG2, NECAB1, NEDD4, NEDD4L, NEK9,
NEU2, NFASC, NFATC3, NFIX, NHERF1, NIPA2, NKRF, NLK, NMRAL1, NNMT, NOC4L, NOM1, NOP56, NOX4, NRBF2, NRBP2, NRXN1, NSD1, NSD3, NSUN4, NT5DC3, NTN3, NUCB1, NUCKS1, NUDT7,
OCSTAMP, OLFML1, OLIG1, OMD, ORM1, OS9, OSBPL2, OSBPL9, P2RX4, P2RY2, PAXX, PBXIP1, PCNP, PCOLCE, PDCD11, PDCD6, PDE12, PDIA5, PDILT, PDS5A, PECR, PELI2, PER1, PFDN6, PFKFB2,
PFKFB3, PGGT1B, PGLYRP2, PHF20, PHF20L1, PHF7, PIK3C2A, PIM3, PIPOX, PKD2, PLA1A, PLCXD2, PLEKHB1, PLIN4, PLOD3, PLXNB1, PON2, PORCN, PPIB, PPIG, PPM1L, PPP1R14A, PPP2R5E, PPP4R2, PPP4R3A,
PPP4R4, PPP6C, PPTC7, PRDM4, PRDX4, PREPL, PRG4, PROC, PROK1, PROS1, PROZ, PRR16, PRTN3, PSENEN, PSMB8, PSME3, PTMA, PTMS, PTPN11, PTPRK, PTTG1, PURA, PXK, PYGL, QKI,
QSOX1, RAB13, RAB18, RAB24, RAB29, RAB4A, RAB7A, RABAC1, RAMAC, RAPGEF6, RASL10B, RASSF3, RBBP4, RBM12, RBM27, RBM4, RDH5, RELA, RERG, RESF1, REST, RETREG2, RFXAP, RGS5, RIC8A,
RNASE4, RNASEH2A, RNASEH2C, RNASEK, RNF144B, RNF146, RNF187, RNF20, RNF217, RNF39, RNF44, ROCK1, RP9, RPL3, RPL36AL, RPN2, RPRD1A, RPRD1B, RSU1, RTP4, RXRA, S1PR5, SAA4, SACK1C, SAT2,
SBNO2, SCAF11, SCARA5, SCARB1, SCARB2, SCNN1A, SCRIB, SCYL1, SDC2, SDC4, SDE2, SDR9C7, SDSL, SEC11C, SEC62, SEC63, SELENOF, SELENOP, SEMA6B, SENP2, SENP6, SEPHS1, SEPHS2, SERINC3, SERP1,
SERPINA10, SERPINA12, SERPINA9, SERPINC1, SERPIND1, SERPINE2, SERPINF2, SERPING1, SF3B1, SGPP1, SHB, SHLD2, SIRAL1, SLA2, SLC10A2, SLC11A2, SLC12A2, SLC12A4, SLC13A3, SLC13A5, SLC17A2, SLC17A3, SLC17A5, SLC17A9, SLC22A7,
SLC25A51, SLC2A5, SLC30A2, SLC30A3, SLC30A5, SLC30A9, SLC31A1, SLC35E1, SLC35E3, SLC37A1, SLC37A4, SLC38A10, SLC38A2, SLC39A14, SLC39A6, SLC3A1, SLC41A1, SLC41A2, SLC46A3, SLC6A8, SLC7A3, SLCO2B1, SMCR8, SMG8, SMIM14,
SMIM22, SMOC1, SMPD1, SNAP47, SNTG2, SNW1, SOCS4, SOCS7, SPATA3, SPEN, SPINT2, SPNS1, SPOP, SPOPL, SPOUT1, SPPL2A, SPSB4, SPTY2D1, SRA1, SRD5A1, SRI, SRP9, SRPX2, SSR4, SSTR2,
ST3GAL1, ST3GAL4, ST6GALNAC6, STAT3, STEAP4, STEEP1, STK25, STON1, STXBP6, STYK1, SULT1A1, SUPT6H, SUSD4, SUSD6, SYNE4, SYT3, SYT9, SYTL1, TACC1, TAF13, TAF2, TANC2, TANK, TARBP1, TASOR,
TBC1D8, TBC1D8B, TBL2, TBPL1, TBX20, TCAIM, TCIM, TEDC2, TENT4A, TES, TESK2, TEX51, TFF3, TFR2, TGFBR1, THEM5, THTPA, TIAL1, TIAM2, TINAGL1, TM9SF3, TMC5, TMC7, TMED9, TMEFF2,
TMEM108, TMEM115, TMEM138, TMEM167B, TMEM176A, TMEM176B, TMEM219, TMEM229A, TMEM248, TMEM255B, TMEM269, TMEM38B, TMEM50A, TMEM52, TMF1, TMX4, TNFRSF1B, TNFSF12, TOB2, TOMM40L, TOP1, TOPORS, TPCN1, TPD52, TPMT,
TPP1, TPST1, TRAPPC14, TRH, TRIM39, TRIM8, TRIP11, TRIP12, TRIP4, TRPC4AP, TSHB, TSHZ1, TSHZ2, TSKU, TSLIG3A, TSPAN33, TSPAN4, TTBK2, TTC39C, TTC7B, TTLL4, TTPAL, TUT1, TWF1, TWSG1,
TXNL4A, UBE2E3, UBE2G2, UBE2J2, UBLCP1, UBR2, UBR5, UFM1, UFSP2, UGGT1, UGP2, ULK1, ULK2, UNC13B, UPF2, UPP2, URAD, URI1, USF2, USP36, USP53, USP7, UTP4, UTRN, VAMP4,
VCPIP1, VEZF1, VGLL4, VHL, VIL1, VIPR1, VKORC1, VTN, VWA1, WAPL, WASL, WBP1, WBP11, WDR55, WDR82, WDSUB1, WFDC12, WHRN, WIF1, WIPI1, WNK4, WNT9B, YAP1, YIPF2, YIPF3,
YPEL3, YTHDC1, YTHDF1, YTHDF3, ZAP70, ZBTB16, ZBTB33, ZC3H10, ZC3H12A, ZC3H3, ZCCHC24, ZCCHC8, ZCCHC9, ZDHHC14, ZDHHC6, ZFP62, ZHX1, ZMPSTE24, ZMYM2, ZNF180, ZNF212, ZNF23, ZNF236, ZNF260, ZNF318,
ZNF410, ZNF445, ZNF507, ZNF598, ZNF646, ZNF664, ZNF703, ZRANB2, ZSCAN29, ZXDC
